Organism: Homo sapiens
Source: Enrichr library LINCS L1000 Chem Pert
Set type: genes differentially expressed after treatment with a drug or compound
Resource: https://clue.io/

Up-regulated or higher (115):
- IPPK (inositol-pentakisphosphate 2-kinase)
- GNL3L (G protein nucleolar 3 like)
- ARG1 (arginase 1)
- ABR (ABR activator of RhoGEF and GTPase)
- KRT5 (keratin 5)
- ANP32A (acidic nuclear phosphoprotein 32 family member A)
- C5 (complement C5)
- ANGPT2 (angiopoietin 2)
- UBQLN2 (ubiquilin 2)
- AMZ2 (archaelysin family metallopeptidase 2)
- HSPA1L (heat shock protein family A (Hsp70) member 1 like)
- LILRB3 (leukocyte immunoglobulin like receptor B3)
- ZRSR2 (zinc finger CCCH-type, RNA binding motif and serine/arginine rich 2)
- ARL4A (ARF like GTPase 4A)
- NREP (neuronal regeneration related protein)
- IFNGR1 (interferon gamma receptor 1)
- NPPB (natriuretic peptide B)
- EPOR (erythropoietin receptor)
- ZNF93 (zinc finger protein 93)
- FBXO9 (F-box protein 9)
- DECR2 (2,4-dienoyl-CoA reductase 2)
- MOCS2 (molybdenum cofactor synthesis 2)
- PCDH7 (protocadherin 7)
- KNL1 (kinetochore scaffold 1)
- LAP3 (leucine aminopeptidase 3)
- CTBP2 (C-terminal binding protein 2)
- BTF3P11 (basic transcription factor 3 pseudogene 11)
- HADHA (hydroxyacyl-CoA dehydrogenase trifunctional multienzyme complex subunit alpha)
- DAP (death associated protein)
- EDA (ectodysplasin A)
- UBE2C (ubiquitin conjugating enzyme E2 C)
- ERLIN1 (ER lipid raft associated 1)
- PLA2G2E (phospholipase A2 group IIE)
- ZP2 (zona pellucida glycoprotein 2)
- COLQ (collagen like tail subunit of asymmetric acetylcholinesterase)
- PTK2B (protein tyrosine kinase 2 beta)
- DEXI (Dexi homolog)
- BTN3A3 (butyrophilin subfamily 3 member A3)
- C11orf71 (chromosome 11 open reading frame 71)
- DTL (denticleless E3 ubiquitin protein ligase adapter)
- COL8A2 (collagen type VIII alpha 2 chain)
- BCL2L14 (BCL2 like 14)
- BACE2 (beta-secretase 2)
- UNC93B1 (unc-93B1 regulator of TLR signaling)
- SASH3 (SAM and SH3 domain containing 3)
- ITGB5 (integrin subunit beta 5)
- CDH3 (cadherin 3)
- FOXRED2 (FAD dependent oxidoreductase domain containing 2)
- RITA1 (RBPJ interacting and tubulin associated 1)
- TMEM258 (transmembrane protein 258)
- CXCR6 (C-X-C motif chemokine receptor 6)
- NOSIP (nitric oxide synthase interacting protein)
- VWA7 (von Willebrand factor A domain containing 7)
- APOE (apolipoprotein E)
- HSD17B11 (hydroxysteroid 17-beta dehydrogenase 11)
- HSP90B1 (heat shock protein 90 beta family member 1)
- DAPK1 (death associated protein kinase 1)
- PRCP (prolylcarboxypeptidase)
- PMM2 (phosphomannomutase 2)
- HINT1 (histidine triad nucleotide binding protein 1)
- CCDC59 (coiled-coil domain containing 59)
- CDHR1 (cadherin related family member 1)
- TGFB2 (transforming growth factor beta 2)
- ZNF839 (zinc finger protein 839)
- COL1A1 (collagen type I alpha 1 chain)
- NR0B2 (nuclear receptor subfamily 0 group B member 2)
- KLHL27 (kelch like family member 27)
- PRKAA2 (protein kinase AMP-activated catalytic subunit alpha 2)
- ARHGEF10 (Rho guanine nucleotide exchange factor 10)
- NR0B1 (nuclear receptor subfamily 0 group B member 1)
- DR1 (down-regulator of transcription 1)
- C2CD5 (C2 calcium dependent domain containing 5)
- ZNRF4 (zinc and ring finger 4)
- DCAF10 (DDB1 and CUL4 associated factor 10)
- KHSRP (KH-type splicing regulatory protein)
- CHIT1 (chitinase 1)
- HECW1 (HECT, C2 and WW domain containing E3 ubiquitin protein ligase 1)
- DDB2 (damage specific DNA binding protein 2)
- HNF4G (hepatocyte nuclear factor 4 gamma)
- UBE2L6 (ubiquitin conjugating enzyme E2 L6)
- CNOT4 (CCR4-NOT transcription complex subunit 4)
- ZNF586 (zinc finger protein 586)
- STIMATE (STIM activating enhancer)
- DDX18 (DEAD-box helicase 18)
- TCERG1 (transcription elongation regulator 1)
- ASGR1 (asialoglycoprotein receptor 1)
- THAP11 (THAP domain containing 11)
- IGHM (immunoglobulin heavy constant mu)
- SLC27A3 (solute carrier family 27 member 3)
- SMC1A (structural maintenance of chromosomes 1A)
- GALK1 (galactokinase 1)
- AURKA (aurora kinase A)
- DDIT4 (DNA damage inducible transcript 4)
- DICER1 (dicer 1, ribonuclease III)
- AURKB (aurora kinase B)
- FBXL12 (F-box and leucine rich repeat protein 12)
- CYP2W1 (cytochrome P450 family 2 subfamily W member 1)
- ADCY2 (adenylate cyclase 2)
- KRT8P12 (keratin 8 pseudogene 12)
- CCR3 (C-C motif chemokine receptor 3)
- MAIP1 (matrix AAA peptidase interacting protein 1)
- JUN (Jun proto-oncogene, AP-1 transcription factor subunit)
- SNCA (synuclein alpha)
- HLTF (helicase like transcription factor)
- ERG (ETS transcription factor ERG)
- CCL25 (C-C motif chemokine ligand 25)
- CBLL1 (Cbl proto-oncogene like 1)
- BSPRY (B-box and SPRY domain containing)
- APOBEC3G (apolipoprotein B mRNA editing enzyme catalytic subunit 3G)
- ASMTL-AS1 (ASMTL antisense RNA 1)
- GAPDH (glyceraldehyde-3-phosphate dehydrogenase)
- CPA4 (carboxypeptidase A4)
- SYNGR3 (synaptogyrin 3)
- ASRGL1 (asparaginase and isoaspartyl peptidase 1)
- DRD2 (dopamine receptor D2)

Down-regulated or lower (132):
- ABCC6 (ATP binding cassette subfamily C member 6)
- ACSBG1 (acyl-CoA synthetase bubblegum family member 1)
- ADAMTS2 (ADAM metallopeptidase with thrombospondin type 1 motif 2)
- ADGRB3 (adhesion G protein-coupled receptor B3)
- ADO (2-aminoethanethiol dioxygenase)
- ADRB3 (adrenoceptor beta 3)
- AICDA (activation induced cytidine deaminase)
- AKT1 (AKT serine/threonine kinase 1)
- AKTIP (AKT interacting protein)
- ALPL (alkaline phosphatase, biomineralization associated)
- AMDHD2 (amidohydrolase domain containing 2)
- ANO10 (anoctamin 10)
- APMAP (adipocyte plasma membrane associated protein)
- APPBP2 (amyloid beta precursor protein binding protein 2)
- AQP1 (aquaporin 1 (Colton blood group))
- ARHGAP33 (Rho GTPase activating protein 33)
- ARL1 (ARF like GTPase 1)
- ATG12 (autophagy related 12)
- ATXN7L1 (ataxin 7 like 1)
- B4GALT2 (beta-1,4-galactosyltransferase 2)
- BAIAP3 (BAI1 associated protein 3)
- BAZ2A (bromodomain adjacent to zinc finger domain 2A)
- BBIP1 (BBSome interacting protein 1)
- BCAP29 (B cell receptor associated protein 29)
- BCLAF1 (BCL2 associated transcription factor 1)
- BNC1 (basonuclin zinc finger protein 1)
- CA4 (carbonic anhydrase 4)
- CACNB1 (calcium voltage-gated channel auxiliary subunit beta 1)
- CADM4 (cell adhesion molecule 4)
- CALD1 (caldesmon 1)
- CALM1 (calmodulin 1)
- CAPNS1 (calpain small subunit 1)
- CAPRIN1 (cell cycle associated protein 1)
- CARMIL1 (capping protein regulator and myosin 1 linker 1)
- CASP6 (caspase 6)
- CCZ1 (CCZ1 vacuolar protein trafficking and biogenesis associated)
- CD3E (CD3 epsilon subunit of T-cell receptor complex)
- CD69 (CD69 molecule)
- CDC14B (cell division cycle 14B)
- CDC25A (cell division cycle 25A)
- CDC42BPA (CDC42 binding protein kinase alpha)
- CDKN2D (cyclin dependent kinase inhibitor 2D)
- CHL1 (cell adhesion molecule L1 like)
- CHN2 (chimerin 2)
- CHRNA4 (cholinergic receptor nicotinic alpha 4 subunit)
- CLEC7A (C-type lectin domain containing 7A)
- CLN3 (CLN3 lysosomal/endosomal transmembrane protein, battenin)
- CNOT4 (CCR4-NOT transcription complex subunit 4)
- COCH (cochlin)
- COL5A1 (collagen type V alpha 1 chain)
- COMT (catechol-O-methyltransferase)
- COPB2 (coat protein complex I subunit beta 2)
- COPE (coat protein complex I subunit epsilon)
- COPS7B (COP9 signalosome subunit 7B)
- COPS8 (COP9 signalosome subunit 8)
- COPZ1 (coat protein complex I subunit zeta 1)
- COX15 (cytochrome c oxidase assembly factor COX15)
- CPA2 (carboxypeptidase A2)
- CPNE6 (copine 6)
- CPS1 (carbamoyl-phosphate synthase 1)
- CPSF7 (cleavage and polyadenylation specific factor 7)
- CRB1 (crumbs cell polarity complex component 1)
- CTNNAL1 (catenin alpha like 1)
- CYLD (CYLD lysine 63 deubiquitinase)
- DAG1 (dystroglycan 1)
- DAXX (death domain associated protein)
- DCTN1 (dynactin subunit 1)
- DHX29 (DExH-box helicase 29)
- DLD (dihydrolipoamide dehydrogenase)
- DNAI2 (dynein axonemal intermediate chain 2)
- DNAJC1 (DnaJ heat shock protein family (Hsp40) member C1)
- DNAJC9 (DnaJ heat shock protein family (Hsp40) member C9)
- DPF2 (double PHD fingers 2)
- EBLN2 (endogenous Bornavirus like nucleoprotein 2)
- EBP (EBP cholestenol delta-isomerase)
- EID1 (EP300 interacting inhibitor of differentiation 1)
- EIF2B3 (eukaryotic translation initiation factor 2B subunit gamma)
- EIF5A (eukaryotic translation initiation factor 5A)
- ENPP1 (ectonucleotide pyrophosphatase/phosphodiesterase 1)
- EPM2A (EPM2A glucan phosphatase, laforin)
- ETF1 (eukaryotic translation termination factor 1)
- ETV5 (ETS variant transcription factor 5)
- FERMT2 (FERM domain containing kindlin 2)
- FOXO3 (forkhead box O3)
- GCAT (glycine C-acetyltransferase)
- GNA14 (G protein subunit alpha 14)
- GYG2 (glycogenin 2)
- HBB (hemoglobin subunit beta)
- HCN2 (hyperpolarization activated cyclic nucleotide gated potassium and sodium channel 2)
- HDAC6 (histone deacetylase 6)
- HES1 (hes family bHLH transcription factor 1)
- HLA-DRA (major histocompatibility complex, class II, DR alpha)
- HPCAL4 (hippocalcin like 4)
- HSPA1A (heat shock protein family A (Hsp70) member 1A)
- IDH3A (isocitrate dehydrogenase (NAD(+)) 3 catalytic subunit alpha)
- IDH3G (isocitrate dehydrogenase (NAD(+)) 3 non-catalytic subunit gamma)
- IFRD1 (interferon related developmental regulator 1)
- IGF1R (insulin like growth factor 1 receptor)
- KCNN2 (potassium calcium-activated channel subfamily N member 2)
- KIFBP (kinesin family binding protein)
- LHCGR (luteinizing hormone/choriogonadotropin receptor)
- LINC01565 (long independently transcribed non-coding RNA 1565)
- LSR (lipolysis stimulated lipoprotein receptor)
- MAP3K12 (mitogen-activated protein kinase kinase kinase 12)
- NALF2 (NALCN channel auxiliary factor 2)
- NDUFS3 (NADH:ubiquinone oxidoreductase core subunit S3)
- NPAS2 (neuronal PAS domain protein 2)
- NPRL3 (NPR3 like, GATOR1 complex subunit)
- NRXN2 (neurexin 2)
- NUBP2 (NUBP iron-sulfur cluster assembly factor 2, cytosolic)
- P2RY14 (purinergic receptor P2Y14)
- PEBP1 (phosphatidylethanolamine binding protein 1)
- PIGB (phosphatidylinositol glycan anchor biosynthesis class B)
- PIN1 (peptidylprolyl cis/trans isomerase, NIMA-interacting 1)
- PNMA2 (PNMA family member 2)
- POP4 (POP4 ribonuclease P/MRP subunit)
- POU4F2 (POU class 4 homeobox 2)
- POU4F3 (POU class 4 homeobox 3)
- PPP1R7 (protein phosphatase 1 regulatory subunit 7)
- RAB3GAP2 (RAB3 GTPase activating non-catalytic protein subunit 2)
- RADX (RPA1 related single stranded DNA binding protein, X-linked)
- RBCK1 (RANBP2-type and C3HC4-type zinc finger containing 1)
- RPL23AP7 (ribosomal protein L23a pseudogene 7)
- SKP1 (S-phase kinase associated protein 1)
- STAT5B (signal transducer and activator of transcription 5B)
- SYNRG (synergin gamma)
- TAF6 (TATA-box binding protein associated factor 6)
- TMCO1 (transmembrane and coiled-coil domains 1)
- TMEM230 (transmembrane protein 230)
- TSPAN3 (tetraspanin 3)
- WDR83OS (WD repeat domain 83 opposite strand)
- YME1L1 (YME1 like 1 ATPase)

Gene list: CPC006 A375 24H-bo2 (inhibits rad51)-40.0
